Organism: Mus musculus
Source: Enrichr library HDSigDB Mouse 2021
Set type: gene signatures collected for Huntington's disease research
Resource: https://www.hdinhd.org/

Genes (70):
- Abca1 (ATP-binding cassette, sub-family A member 1)
- Adgrb3 (adhesion G protein-coupled receptor B3)
- Adgrl3 (adhesion G protein-coupled receptor L3)
- Alcam (activated leukocyte cell adhesion molecule)
- Brinp3 (bone morphogenetic protein/retinoic acid inducible neural specific 3)
- Cadm1 (cell adhesion molecule 1)
- Cadm2 (cell adhesion molecule 2)
- Ccdc88a (coiled coil domain containing 88A)
- Cdh19 (cadherin 19, type 2)
- Csmd3 (CUB and Sushi multiple domains 3)
- Ctnna2 (catenin alpha 2)
- Ctnnd2 (catenin delta 2)
- Ddx5 (DEAD box helicase 5)
- Dgki (diacylglycerol kinase, iota)
- Dmd (dystrophin, muscular dystrophy)
- Dock9 (dedicator of cytokinesis 9)
- Dpyd (dihydropyrimidine dehydrogenase)
- Elmo1 (engulfment and cell motility 1)
- Enah (ENAH actin regulator)
- Erbb4 (erb-b2 receptor tyrosine kinase 4)
- Fhit (fragile histidine triad gene)
- Gpm6a (glycoprotein m6a)
- Gria2 (glutamate receptor, ionotropic, AMPA2 (alpha 2))
- Grid2 (glutamate receptor, ionotropic, delta 2)
- Grm7 (glutamate receptor, metabotropic 7)
- Hspa8 (heat shock protein family A (Hsp70) member 8)
- Il1rapl1 (interleukin 1 receptor accessory protein-like 1)
- Kcnip4 (Kv channel interacting protein 4)
- Lama2 (laminin, alpha 2)
- Lrrc4c (leucine rich repeat containing 4C)
- Lrrtm4 (leucine rich repeat transmembrane neuronal 4)
- Lsamp (limbic system-associated membrane protein)
- Luzp2 (leucine zipper protein 2)
- Macrod2 (mono-ADP ribosylhydrolase 2)
- Maml2 (mastermind like transcriptional coactivator 2)
- Map2 (microtubule-associated protein 2)
- Mdga2 (MAM domain containing glycosylphosphatidylinositol anchor 2)
- Naaladl2 (N-acetylated alpha-linked acidic dipeptidase-like 2)
- Nalcn (sodium leak channel, non-selective)
- Nav3 (neuron navigator 3)
- Ncam2 (neural cell adhesion molecule 2)
- Negr1 (neuronal growth regulator 1)
- Nfia (nuclear factor I/A)
- Nlgn1 (neuroligin 1)
- Npsr1 (neuropeptide S receptor 1)
- Nrxn1 (neurexin I)
- Nrxn3 (neurexin III)
- Pcdh11x (protocadherin 11 X-linked)
- Pcdh15 (protocadherin 15)
- Pcdh7 (protocadherin 7)
- Polr2a (polymerase (RNA) II (DNA directed) polypeptide A)
- Ppfia2 (protein tyrosine phosphatase, receptor type, f polypeptide (PTPRF), interacting protein (liprin), alpha 2)
- Ralyl (RALY RNA binding protein-like)
- Robo1 (roundabout guidance receptor 1)
- Rora (RAR-related orphan receptor alpha)
- Rtn1 (reticulon 1)
- Sema6d (sema domain, transmembrane domain (TM), and cytoplasmic domain, (semaphorin) 6D)
- Sgcz (sarcoglycan zeta)
- Smoc1 (SPARC related modular calcium binding 1)
- Strn3 (striatin, calmodulin binding protein 3)
- Tcf4 (transcription factor 4)
- Tenm2 (teneurin transmembrane protein 2)
- Thsd7a (thrombospondin, type I, domain containing 7A)
- Tmtc2 (transmembrane and tetratricopeptide repeat containing 2)
- Tra2a (transformer 2 alpha)
- Trps1 (transcriptional repressor GATA binding 1)
- Ttr (transthyretin)
- Unc5c (unc-5 netrin receptor C)
- Zbtb16 (zinc finger and BTB domain containing 16)
- Zbtb20 (zinc finger and BTB domain containing 20)

Set: Genes Up-Regulated In Oligodendrocytes Of R6/2 Vs WT PMID32681824
Study: PMID:32681824
